Set: LJP005 BT20 24H-XMD16-144-1.11
Species: Homo sapiens
Database: Enrichr library LINCS L1000 Chem Pert
Set type: genes differentially expressed after treatment with a drug or compound
Resource: https://clue.io/

Up-regulated or higher (47):
A2M, ADGRG2, APOLD1, ARG2, BEX1, CDKN1A, CHN1, CKB, CSRP1, CYP1B1, EGR1, EXOSC4, FAR2, H1-2, H2AC6, H2BC12, H2BC12L, H2BC21, H2BC4, H2BC5, H2BC6, H2BC7, H2BC9, H3C10, HSPA1A,
MAGEA3, MEF2C, NR4A2, NRGN, NSF, NTS, OLFM1, PCLO, PECAM1, PLCB1, PRAME, PRKCB, REEP1, SCRG1, SERPINI1, SLC12A2, SMTN, SNCA, SYT1, TUBB2A, TXNDC9, USP7

Down-regulated or lower (51):
KRT7 PLAAT3 ANXA3 PLAAT4 LGALS3BP AUTS2 EFEMP1 AQP3 RBPMS LCN2 DHRS2 YTHDF1 ZFP36L1 FNDC3B RARRES2 XIST SORL1 VLDLR EGFR VCAN RFTN1 SLC16A7 KRT19 GNG11 BST2
CELF2 PLAT PFKFB3 RAD51C COL4A2 SOX4 IGFBP7 TNFSF10 SCD SGCB TM4SF1 AKR1B1 DEFB1 AMIGO2 PSMB8 G0S2 PLOD2 TYMS PTHLH SFRP1 PXDN C1S CAST LOX CYTH1
ZEB2
